Organism: Rattus norvegicus
Source: Enrichr library DrugMatrix
Set type: genes differentially expressed in rat or human cells and tissues after a compound
Resource: https://ntp.niehs.nih.gov/drugmatrix/

Up-regulated or higher (284):
Abat, Abcc2, Abhd14b, Abhd2, Acaa1b, Acadm, Acox2, Acp2, Acsl1, Adh4, Agt, Ak2, Ak3, Akr1a1, Akr1d1, Akr7a3, Alad, Alas2, Aldh6a1, Alg5, Amacr, Ang, Aox1, Apoa1, Apoc1,
Arap1, Arf5, Asgr1, Asic3, Atp5f1a, Atp5mc2, Babam2, Bri3, Bsg, C13h1orf115, C18h18orf32, C1s, C3, C4bpb, C5h1orf50, C9, Ca3, Ca5a, Capn15, Cavin3, Ccng1, Cd14, Cd63, Cdc42, Cdh17,
Ceacam1, Cebpa, Cela1, Ces1c, Chdh, Chmp5, Chpt1, Chst10, Clcn1, Cldn3, Clec4f, Clu, Cmbl, Cops4, Copz1, Cox7b, Cpq, Cpt1a, Crot, Csde1, Csrp1, Ctbp1, Ctdsp1, Cth, Ctsc,
Ctsd, Ctsf, Cxcl12, Cyb5a, Cyp1a1, Cyp1a2, Cyp2a2, Cyp51, Cyp8b1, Dcxr, Ddc, Ddx6, Derl1, Dhrs1, Dhrs3, Dhtkd1, Dio1, Dnajc12, Dnajc3, Dpys, Dusp2, Ebp, Echs1, Enpp2, Ephx1,
Ephx2, Exosc5, Faap24, Fabp7, Fads1, Fads2, Fah, Fetub, Fgb, Fth1, Gamt, Gars1, Gjb1, Gldc, Glod5, Glul, Glyatl2, Gnpnat1, Got2, Grhpr, Gsta2, Gstm1, Gstp1, Gucy1b2, H1f0,
Haao, Hadh, Hao2, Hibadh, Hmgcs1, Hoga1, Hp, Hpn, Hsd17b2, Hsd3b7, Ibsp, Icam1, Inhbe, Inmt, Isca1, Itih4, Kcna2, Klf9, Kynu, Lage3, Lamp1, Lamp2, Lamtor4, Litaf, Lrp1,
Macrod1, Masp2, Mgat3, Mgat4b, Mgst1, Mmp2, Mpc1, Mpst, Mrpl14, Mrps12, Mrps5, Msmo1, Mst1, Mtarc1, Mtarc2, Mtpn, Myh9, Nfe2l2, Nherf1, Nipsnap1, Nit2, Nlgn2, Nptxr, Nqo1, Nrep,
Oaf, Orm1, Otc, P4hb, Pabir1, Pacc1, Pcbp1, Pcsk7, Pdia3, Pdia4, Pdk2, Pecr, Pgap6, Pgrmc1, Pklr, Plekhb1, Plg, Plpp3, Pold4, Pon1, Ppif, Ppp2r1b, Ppp4r3a, Prdx1, Prelid1,
Prph, Psmc1, Psme1, Ptger3, Pyroxd2, Ranbp1, Retsat, RGD1309362, RGD1564906, RGD1565157, Rida, Rnase4, Rnd2, Rps8, Rpsa, Sars1, Scn4a, Sdc2, Sdhb, Sec22b, Selenbp1, Selenop, Serp1, Serpina3c, Serpina3m,
Serpina3n, Serping1, Serpini2, Shmt2, Sigmar1, Slc10a1, Slc19a2, Slc22a18, Slc25a10, Slc25a20, Slc25a30, Slc27a2, Slc2a9, Slc31a1, Slc38a3, Slc3a2, Slc46a1, Slc6a18, Smad5, Smim14, Smpdl3a, Snx3, Srsf5, Ssr1, Stac3,
Stard10, Stmp1, SULT1C1, Suox, Tbce, Tcea3, Tceal8, Timm10, Tm4sf4, Tmbim6, Tmed10, Tmed2, Tmem134, Tmem14c, Tmem176a, Tmem248, Tmem41a, Tmem97, Trappc6a, Tsc22d1, Tsen34, Tspan12, Tst, Tubb4b, Txndc15,
UGT1A6, Ugt2b15, Upb1, Usp18, Uxt, Vps51, Wbp2, Wsb2, Zdhhc16

Down-regulated or lower (316):
Abcb11, Abhd17c, Acaa2, Acadl, Acsl4, Acsm2, Adamtsl4, Adh1c, Adh7, Adhfe1, Adi1, Adss2, Auh, Ahcy, Akr1c14, Alb, Alcam, Aldh3a2, Anapc11, Ankrd13c, Apcs, Apoa2, Apoa5, Apoe, Arf4,
Arl8b, As3mt, Aspg, Tat, Atp1b1, Atp2b1, Atp5f1c, Atp5mc1, Atp5mc3, Atp6ap2, Atp6v0b, Avpr1a, Azgp1, Azi2, Baat, Bckdhb, Bkgd, Bmal1, Bnip3l, Bola1, Btf3, Bzw1, C2, C5l1, Canx,
Cbs, Ccdc47, Ccl6, Cd302, Cd74, Cdh1, Cdo1, Cdv3l1, Cept1, Cfi, Chordc1, Churc1, Cib1, Cidea, Cisd1, Clk4, Clp1, Clpx, Comt, Cox18, Cp, Cpb2, Cpn1, Creg1, Cstb,
Cxcl1, Cxcl11, Cyp2c11, Cyp2c22, Cyp2c6, Cyp2e1, Cyp3a18, Cyp3a23-3a1, Cyp3a9, Cyp7a1, Decr1, Degs1, Diaph1, Dlc1, Dmgdh, Dnaja2, Dnase2b, Dpyd, Dram2, Dusp3, Ece1, Ehhadh, Ei24, Eif3h, Eif4g2,
Eif5, Enc1, Enpp3, Erlin1, Esd, F5, Fabp1, Ftcd, G0s2, G6pc1, Gbe1, Gc, Gcgr, Gclc, Gda, Gk, Gnmt, Grpel1, Gsta3, Gstt3, Hacl1, Hadhb, Hmga2, Hmgn1, Hnrnpm,
Hprt1, Hrg, Hsbp1, Hsd17b6, HSD3B, Hspa8, Hspe1, Igfbp3, Il6r, Immt, Inpp5b, Insig2, Ip6k1, Ipo7, Irf1, Isca2, Itga7, Itih3, Khk, Klf15, Pnp, Kmo, Lamtor2, Lcat, Ldhal1,
Lmbrd1, LOC120102456, LOC685548, Lsm14a, Ltbp4, Manba, Map2k5, Map4k3, Marchf6, Mat1a, Mat2b, Mfsd2a, Mgmt, Mif, Mrpl28, Mrps24, Mrps35, Ndufa3, Ndufa5, Ndufb11, Ndufb5, Ndufb7, Ndufb8, Ndufs7, Ndufv2,
Nipsnap3a, Nit1, Nnt, Nob1, Nop53, Npc2, Npm1, Nr1h4, Nrbp2, Nsun2, Nt5e, Nudt4, Nupr1, Oplah, Os9, Osgin1, Pah, Parp16, Pawr, Pck1, Pdk4, Pemt, Pfdn5, Pgk1, Pigr,
Plcg1, Plk2, Plpp2, Pnrc1, Polg2, Ppa1, Ppp1r3c, Prdx4, Prkd3, Prodh1, Prodh2, Psma1, Psmb7, Pttg1ip, Pxmp2, Rab17, Rab29, Rad23b, Rarres2, Rbm39, Rbp1, Rbpms2, Rcbtb2, Rcl1, Rdh10,
Reln, RGD1561181, Rnaset2, Rnf10, Rnf19a, Rnf5, Rpl10, Rpl10a, Rpl12, Rpl23, Rpl32, Rpl39, Rpl6, Rps11, Rps17, Rps19, Rps20, Rps3a, Rps6, Sar1b, Sc5d, Sdhd, Selenow, Sephs2, Serpina10,
Serpind1, Sert1, Sft2d2, Shfl, Slc34a2, Slc37a4, Slc38a2, Slc40a1, Slco2b1, Snw1, Snx5, Sod1, Sparc, Spp2, Sqor, Srd5a1, Srrm2, Srsf11, Ssx2ip, Stap2, Stbd1, Sts, Stt3b, Sub1, Sult1a1,
Sult1e1, Sypl1, Taldo1, Tardbp, Tbca, Tcp1, Tent2, Tfam, Tgoln2, Thap3, Timm8a1, Tmem11, Tmem150a, Tmpo, Tprg1l, Tram1, Trap1, Trappc13, Trim28, Tsc22d3, Tsku, Txn1, Ube2b, Ubqln1, Ugdh,
Ugp2, Uqcrc2, Urah, Usp3, Vdac3, Vegfa, Wfdc2, Ybx3, Yrdc, Zfand6, Zfhx4, Zfp354a, Zfp36l1, Zfp598, Zfx, Zfyve21

Gene list: Beta-Naphthoflavone-80 mg/kg in CMC-Rat-Liver-91d
